Set: Drospirenone_NCI-H2030
Species: Homo sapiens
Database: Harmonizome dataset Tahoe Therapeutics Tahoe 100M Perturbation Atlas
Description: Drospirenone perturbation in NCI-H2030 cell line (Tahoe Therapeutics)
Set type: drug perturbation
Association: gene-drug perturbation associations by differential expression of gene following drug perturbation
Measurement: gene expression by RNA-seq

Increased expression (100):
- ACTG1 (actin gamma 1)
- RPS4Y1 (ribosomal protein S4 Y-linked 1)
- TRIO (trio Rho guanine nucleotide exchange factor)
- IGFBP3 (insulin like growth factor binding protein 3)
- PPP3CA (protein phosphatase 3 catalytic subunit alpha)
- EEF2 (eukaryotic translation elongation factor 2)
- APP (amyloid beta precursor protein)
- RPL3 (ribosomal protein L3)
- DYNC1H1 (dynein cytoplasmic 1 heavy chain 1)
- MYH9 (myosin heavy chain 9)
- CRIM1 (cysteine rich transmembrane BMP regulator 1)
- ANKRD11 (ankyrin repeat domain 11)
- UBASH3B (ubiquitin associated and SH3 domain containing B)
- CMIP (c-Maf inducing protein)
- THSD4 (thrombospondin type 1 domain containing 4)
- NFAT5 (nuclear factor of activated T cells 5)
- HLA-B (major histocompatibility complex, class I, B)
- CAVIN1 (caveolae associated protein 1)
- ERO1A (endoplasmic reticulum oxidoreductase 1 alpha)
- MACF1 (microtubule actin crosslinking factor 1)
- HNRNPA1 (heterogeneous nuclear ribonucleoprotein A1)
- PLEC (plectin)
- KDM3A (lysine demethylase 3A)
- NOLC1 (nucleolar and coiled-body phosphoprotein 1)
- HSPA8 (heat shock protein family A (Hsp70) member 8)
- PYGL (glycogen phosphorylase L)
- ACTN1 (actinin alpha 1)
- SRRM2 (serine/arginine repetitive matrix 2)
- SMOC1 (SPARC related modular calcium binding 1)
- YBX3 (Y-box binding protein 3)
- SAMD4A (sterile alpha motif domain containing 4A)
- NUMA1 (nuclear mitotic apparatus protein 1)
- FLNB (filamin B)
- STAT3 (signal transducer and activator of transcription 3)
- LOC112694756 (uncharaterized LOC112694756)
- FMNL2 (formin like 2)
- HNRNPA2B1 (heterogeneous nuclear ribonucleoprotein A2/B1)
- HLA-C (major histocompatibility complex, class I, C)
- SFTPA2 (surfactant protein A2)
- HNRNPU (heterogeneous nuclear ribonucleoprotein U)
- HLA-A (major histocompatibility complex, class I, A)
- RPL35A (ribosomal protein L35a)
- DST (dystonin)
- SHANK2 (SH3 and multiple ankyrin repeat domains 2)
- EXT1 (exostosin glycosyltransferase 1)
- MT2A (metallothionein 2A)
- NDRG1 (N-myc downstream regulated 1)
- RPL13A (ribosomal protein L13a)
- RERE (arginine-glutamic acid dipeptide repeats)
- EGFR (epidermal growth factor receptor)
- MAP1LC3B (microtubule associated protein 1 light chain 3 beta)
- CYTH1 (cytohesin 1)
- MPRIP (myosin phosphatase Rho interacting protein)
- HYOU1 (hypoxia up-regulated 1)
- DOCK4 (dedicator of cytokinesis 4)
- PPP2R2A (protein phosphatase 2 regulatory subunit Balpha)
- DHX38 (DEAH-box helicase 38)
- DDIT4 (DNA damage inducible transcript 4)
- CABIN1 (calcineurin binding protein 1)
- RPL41 (ribosomal protein L41)
- NEDD4L (NEDD4 like E3 ubiquitin protein ligase)
- GPRC5A (G protein-coupled receptor class C group 5 member A)
- MTHFD2 (methylenetetrahydrofolate dehydrogenase (NADP+ dependent) 2, methenyltetrahydrofolate cyclohydrolase)
- PUM1 (pumilio RNA binding family member 1)
- EIF3E (eukaryotic translation initiation factor 3 subunit E)
- SREBF2 (sterol regulatory element binding transcription factor 2)
- BRD2 (bromodomain containing 2)
- CPNE1 (copine 1)
- CALR (calreticulin)
- PTK2 (protein tyrosine kinase 2)
- DHX15 (DEAH-box helicase 15)
- FLNA (filamin A)
- PPP6R3 (protein phosphatase 6 regulatory subunit 3)
- HNRNPH1 (heterogeneous nuclear ribonucleoprotein H1)
- NFKBIZ (NFKB inhibitor zeta)
- RPL11 (ribosomal protein L11)
- PTTG1IP (PTTG1 interacting protein)
- FTH1 (ferritin heavy chain 1)
- SPAG5 (sperm associated antigen 5)
- SF1 (splicing factor 1)
- USP36 (ubiquitin specific peptidase 36)
- ARID1A (AT-rich interaction domain 1A)
- GFPT1 (glutamine--fructose-6-phosphate transaminase 1)
- TAF15 (TATA-box binding protein associated factor 15)
- BASP1 (brain abundant membrane attached signal protein 1)
- LDHA (lactate dehydrogenase A)
- CTBP2 (C-terminal binding protein 2)
- NONO (non-POU domain containing octamer binding)
- ZFHX3 (zinc finger homeobox 3)
- UBAP2L (ubiquitin associated protein 2 like)
- PARD3 (par-3 family cell polarity regulator)
- MAP4K4 (mitogen-activated protein kinase kinase kinase kinase 4)
- JUN (Jun proto-oncogene, AP-1 transcription factor subunit)
- RSRC2 (arginine and serine rich coiled-coil 2)
- SIPA1L1 (signal induced proliferation associated 1 like 1)
- PRRC2A (proline rich coiled-coil 2A)
- TBC1D8 (TBC1 domain family member 8)
- MED15 (mediator complex subunit 15)
- TMSB4X (thymosin beta 4 X-linked)
- MORF4L2 (mortality factor 4 like 2)

Decreased expression (100):
- GAPDH (glyceraldehyde-3-phosphate dehydrogenase)
- HSP90AA1 (heat shock protein 90 alpha family class A member 1)
- TM4SF1 (transmembrane 4 L six family member 1)
- VIM (vimentin)
- PM20D1 (peptidase M20 domain containing 1)
- TXNRD1 (thioredoxin reductase 1)
- TFPI2 (tissue factor pathway inhibitor 2)
- ROBO2 (roundabout guidance receptor 2)
- HSP90AB1 (heat shock protein 90 alpha family class B member 1)
- RPS27A (ribosomal protein S27a)
- ITGB1 (integrin subunit beta 1)
- PDE4D (phosphodiesterase 4D)
- TOP2A (DNA topoisomerase II alpha)
- POTEF (POTE ankyrin domain family member F)
- UBC (ubiquitin C)
- FGB (fibrinogen beta chain)
- PABPC1 (poly(A) binding protein cytoplasmic 1)
- TFPI (tissue factor pathway inhibitor)
- LANCL1 (LanC like glutathione S-transferase 1)
- SEMA3C (semaphorin 3C)
- LRPPRC (leucine rich pentatricopeptide repeat containing)
- NPM1 (nucleophosmin 1)
- SLC38A2 (solute carrier family 38 member 2)
- AP2B1 (adaptor related protein complex 2 subunit beta 1)
- BIRC3 (baculoviral IAP repeat containing 3)
- EDIL3 (EGF like and discoidin domains 3)
- ENO1 (enolase 1)
- JMJD1C (jumonji domain containing 1C)
- CXCL8 (C-X-C motif chemokine ligand 8)
- RTN4 (reticulon 4)
- RBM25 (RNA binding motif protein 25)
- ARL6IP1 (ARL6 interacting reticulophagy regulator 1)
- RPS12 (ribosomal protein S12)
- MAP3K20 (mitogen-activated protein kinase kinase kinase 20)
- CALM2 (calmodulin 2)
- PSMD14 (proteasome 26S subunit, non-ATPase 14)
- ANKRD28 (ankyrin repeat domain 28)
- ITGA2 (integrin subunit alpha 2)
- VMP1 (vacuole membrane protein 1)
- ASPH (aspartate beta-hydroxylase)
- HSPD1 (heat shock protein family D (Hsp60) member 1)
- NTN4 (netrin 4)
- RPS2 (ribosomal protein S2)
- VPS13B (vacuolar protein sorting 13 homolog B)
- CENPE (centromere protein E)
- PHLDA1 (pleckstrin homology like domain family A member 1)
- NR4A2 (nuclear receptor subfamily 4 group A member 2)
- CYP24A1 (cytochrome P450 family 24 subfamily A member 1)
- OSMR (oncostatin M receptor)
- PRKDC (protein kinase, DNA-activated, catalytic subunit)
- RPS23 (ribosomal protein S23)
- HMGB1 (high mobility group box 1)
- IER3 (immediate early response 3)
- RPS5 (ribosomal protein S5)
- NQO1 (NAD(P)H quinone dehydrogenase 1)
- CCT5 (chaperonin containing TCP1 subunit 5)
- YME1L1 (YME1 like 1 ATPase)
- TNPO1 (transportin 1)
- RPS15 (ribosomal protein S15)
- MKLN1 (muskelin 1)
- CBX3 (chromobox 3)
- MIS18BP1 (MIS18 binding protein 1)
- BMP5 (bone morphogenetic protein 5)
- CENPF (centromere protein F)
- PFN1 (profilin 1)
- NUCKS1 (nuclear casein kinase and cyclin dependent kinase substrate 1)
- MKI67 (marker of proliferation Ki-67)
- SRGN (serglycin)
- MBNL1 (muscleblind like splicing regulator 1)
- ETS1 (ETS proto-oncogene 1, transcription factor)
- DENND4A (DENN domain containing 4A)
- PDIA3 (protein disulfide isomerase family A member 3)
- SLC7A11 (solute carrier family 7 member 11)
- HMGA1 (high mobility group AT-hook 1)
- KYNU (kynureninase)
- KLF6 (KLF transcription factor 6)
- DEK (DEK proto-oncogene)
- RFWD3 (ring finger and WD repeat domain 3)
- WWOX (WW domain containing oxidoreductase)
- ANKRD12 (ankyrin repeat domain 12)
- TMEM131 (transmembrane protein 131)
- TAX1BP1 (Tax1 binding protein 1)
- PAPOLA (poly(A) polymerase alpha)
- PTMA (prothymosin alpha)
- PCBP2 (poly(rC) binding protein 2)
- RPL23A (ribosomal protein L23a)
- NSUN6 (NOP2/Sun RNA methyltransferase 6)
- ACTR2 (actin related protein 2)
- ASH1L (ASH1 like histone lysine methyltransferase)
- ZNF207 (zinc finger protein 207)
- TAF1D (TATA-box binding protein associated factor, RNA polymerase I subunit D)
- ATP5F1B (ATP synthase F1 subunit beta)
- SEMA3A (semaphorin 3A)
- NOP58 (NOP58 ribonucleoprotein)
- TDP2 (tyrosyl-DNA phosphodiesterase 2)
- IPO7 (importin 7)
- AP3B1 (adaptor related protein complex 3 subunit beta 1)
- PTGES3 (prostaglandin E synthase 3)
- REL (REL proto-oncogene, NF-kB subunit)
- SMC4 (structural maintenance of chromosomes 4)
